Set: PPARG knockdown 96h PC3
Species: Homo sapiens
Database: Enrichr library L1000 Kinase and GPCR Perturbations
Set type: genes differentially expressed after knockdown, knockout, mutation or overexpression of the named gene
Resource: https://clue.io/

Up-regulated or higher (300):
ADAM22, ADAMTS12, ADAMTS6, ADCY1, ADRA1A, AFDN-DT, AGGF1, AIPL1, AKAP10, AKAP3, ALLC, AP4E1, ARHGEF38, ARL2BP, ASB4, ATOSB, ATP5F1E, ATRX, ATXN3, AVPR1A, BAHD1, BAIAP2L2, BIN3, BLCAP, BPESC1,
BPNT1, BTBD7, BTC, C14ORF56, CACNA2D1, CARS2, CBFA2T2, CCDC121, CCDC30, CCDC87, CCDC92, CCT8L2, CDH8, CDH9, CDKL5, CDY1, CEP250, CERNA1, CETN1, CFAP68, CFAP74, CFDP1, CGGBP1, CHMP2A, CHRNB3,
CLDN11, CNOT4, COPB2, CREB3L1, CSTPP1, CTAGE1, CTF1, CYP2U1, CYTH1, DBT, DCLK2, DDX4, DECR1, DENND5B, DIAPH2-AS1, DKFZP434C153, DRD2, DRP2, EDA, EEF1D, EFHC2, ELL, EPB41L4A, EPHA5, EPM2A,
F2RL2, FAM106A, FAM135A, FAM13C, FAM182B, FAM90A1, FBXO4, FBXW10B, FCGR1A, FLJ20712, FMO6P, FOXC2, FRMD1, FRMPD4, GAB1, GAPDH, GARNL3, GCNT4, GFM1, GJA9, GLP2R, GLRA3, GML, GNB5, GNPTAB,
GNRHR, GP5, GP6, GPR157, GPR37L1, GPR85, GRIN2B, GRTP1, H2AC18, H3-4, HAPLN2, HESX1, HR44, HTR3B, HTR7, HUNK, ID2B, IER3, IFNA1, IFNA14, IFNA2, IFNA21, IFNA5, IKZF2, IL19,
IL23A, IQCH, KCNA1, KCNMB3, KDM5A, KIAA0509, KIR2DL1, KIR2DS4, KLF17P1, KRT19P2, L3MBTL1, LCOR, LIMD1, LINC02249, LOC100093698, LOC100127886, LOC100130354, LOC100131532, LOC100287387, LOC100287483, LOC100505960, LOC257152, LOC729164, LRRK1, MAML3,
MAP1A, MAP2K7, MC5R, MEAK7, MED14, MED9, METTL2B, MIP, MLNR, MOGAT2, MORC1, MRTFA, MT2A, MYO3A, N4BP1, NAG18, NCOA2, NCOA3, NEU2, NOP14-AS1, NOX3, NPFFR1, NPVF, NPY4R, NR2E3,
NSUN7, NUDT7, NUDT9, NUMA1, OR10H2, OR11A1, OR1E1, OR2H2, OR3A1, OR7A10, OR7A17, OR7C1, PAPOLB, PCDH11X, PCDHB8, PCDHGA1, PCDHGA8, PCDHGB5, PDC, PDE6C, PDZD7, PEX5L, PHF21A, PHKB, PKD1L1-AS1,
PKDREJ, PLA2R1, PLEKHS1, PLSCR2, POU2F3, PPBPP2, PPFIBP2, PPP4R4, PSG1, PSG2, PSG3, PSG6, PSG9, PTPRJ, PURG, RAB40A, RAB9BP1, RAD21L1, RALGAPB, RAVER2, RFPL1, RHD, RIMS2, RND2, RNF17,
RPS2P45, S100G, SBSPON, SCAI, SCAND2P, SCAPER, SCN10A, SCN11A, SEMA3D, SENP2, SIRT4, SLC25A23, SLC2A4, SLC9A3, SLCO1A2, SMAD5-AS1, SMG6, SOX30, SP3P, SPACA1, SPATA31F2P, SPATA6L, SPG21, SRD5A3, SSTR1,
ST6GALNAC2, STS, TAAR2, TACR1, TAS2R13, TAS2R3, TBC1D2B, TEX12, TEX13A, THAP9, TIGD6, TMEM8B, TNFRSF13B, TP53AIP1, TRIM10, TRPC5, TRPM1, TSBP1, TSKS, TUBA1B, TULP2, ULBP1, ULK4, USP22, USP29,
USP49, USP53, VHL, VPS13C, VPS39, WRNIP1, ZBTB7C, ZFP2, ZNF154, ZNF157, ZNF205-AS1, ZNF214, ZNF280B, ZNF286A, ZNF345, ZNF440, ZNF460, ZNF480, ZNF586, ZNF674, ZNF749, ZNF81, ZNRF4, ZSWIM1, ZXDB

Down-regulated or lower (300):
ROBO3, NUP85, SYNGR4, SEMA6C, BAG3, BLVRA, TUBGCP2, CZIB, PRKN, RPL6, CXCR3, ACTG1, LRRC37BP1, RPS14, POU3F3, ABCC9, CFAP70, RPS24, KLHL22, KCNC4, FGF6, TTPA, TOMM40, NR6A1, RPL17,
CDC20, KCNK7, ASMTL-AS1, HABP4, GNRH2, PTGER3, MYC, CAMK2A, IGHG1, CRHR1, POLR3F, RUVBL1, LLPH, MTG1, DFFB, ATP2B3, SHBG, SH3BP2, ALX3, ARR3, BLMH, MIIP, GDNF, UMPS, MDC1,
DNASE1, HGFAC, REG1CP, PDX1, HMGB1, ANKMY1, SBF1, AKAP7, SIRT5, LPAL2, YKT6, LOC100131510, GVINP1, CLPS, TRIB1, DAP3, TACR3, TROAP, HGH1, KCNA2, AATF, LOC100129648, TIMELESS, PUS1, ZNF35,
PDE11A, IRGC, NSD2, TLR8, FOXE3, RBM19, ZDHHC6, WNT6, LBX1, PRDX6, RRP8, RPL24, AVP, ASB13, H4C13, DDX28, RUNX2, RPS16, FARS2, RHO, ZNF771, EXOSC2, KIF20B, FUBP1, ABCD4,
NSDHL, UCP3, CDC45, NUP205, PSMD3, TMCO1, SNW1, NEUROD4, NOL6, CEACAM3, LRP1B, RPS29, FAM204A, CEP85, PAX3, SLC1A7, PDE1B, ZSCAN12, PHAF1, EML3, PDCD11, CTRB2, DHX34, DENND4B, PCDHA2,
HEYL, IKZF4, ICOSLG, AAAS, PAM16, RBM28, HYDIN, FGF8, PIGO, PBOV1, TOP3B, NOC4L, ALDOA, MRM1, CTRL, LFNG, SLC14A2, ANKRD26, USP24, RPS3A, BCL2L11, HROB, GART, ILF3, SMG5,
RPS4Y1, WDR74, PLAA, CHMP4A, CABP2, RPL8, RPL30, SLC17A2, KIR3DX1, HAUS5, RNF126P1, ZFR2, ZNF236, FRMD4B, TAFAZZIN, CCKAR, HCG9, POU3F1, TNR, CRACDL, BRSK2, FH, ZNF639, BMP8B, NOS1,
NECTIN1, FMO1, TRBC2, WDR62, SLC39A2, LINC01711, PRY, NOC2L, KIFC3, NOX1, NUP188, RPL13A, DNAJC8, NFE2L2, CCHCR1, DHODH, CNGB3, OMP, ATP6V0A2, TRIM9, PRSS53, EBNA1BP2, ZNF442, DCUN1D4, PSMD2,
ADAM20, AOAH, QTMAN, TFIP11, TSPY1, GRM1, EWSR1, GLRX3, RPL27, FUT7, AMHR2, NR2F6, RGR, TAF6L, EBF2, AMBN, ZBTB39, LHX5, VSX1, NAGLU, STXBP2, CDCA4, MRPS16, DAGLA, PA2G4,
LOC100128640, SLC19A1, PRKCG, HIF3A, PHYHIP, MUTYH, GHRH, DUX4L8, GLRA2, SLC35D1, CD320, MOS, CCDC57, TNFRSF4, NCR1, NKX2-5, CEP55, PSTPIP1, SLC18A3, LOC145678, CCDC70, CROCC, AGAP2, EXOG, CSF1,
NAALADL1, ASL, SGK2, AKAP5, CEP164, BCS1L, PCNX1, ZNF250, SDHB, MPHOSPH9, MTOR, ZWINT, NCLN, SLC17A1, CXCR6, OSM, RPL5, RXFP3, HNRNPUL2, SNTB2, SEC23A, NRF1, ATP6V1D, NACA2, RPL3,
FANCG, RBPJL, MTCH2, PCDHB1, RRP1, SUV39H1, HNRNPA2B1, SMNDC1, C2CD2L, BTG4, ZNF142, COQ6, PPARG, PPP2R3C, GPR50, SH3GL2, NOL12, KDM8, CCDC134, TRMT1, RPS6, RPF1, TRPC1, TRPV5, TACC3
